AB-84-PK04_1uM
Homo sapiens, Harmonizome dataset NIBR DRUG-seq U2OS MoA Box Gene Expression Profiles

Dose=1uM, 8-(2,4-dimethylpyrimidin-5-yl)-N-[(2-fluoro-6-methoxyphenyl)methyl]-[1,2,4]triazolo[4,3-a]pyridin-5-amine, EED gene inhibitor targeting EED (Novartis, 132256889)

Link: https://pubchem.ncbi.nlm.nih.gov/compound/132256889
Set type: drug perturbation
Association: gene-drug perturbation associations by differential expression of gene following drug perturbation
Measurement: gene expression by RNA-seq

Increased expression (4):
FKBP1A IMPDH2 SPRR2D MYH6

Decreased expression (23):
- BRIX1 (biogenesis of ribosomes BRX1)
- SRP9 (signal recognition particle 9)
- EID2 (EP300 interacting inhibitor of differentiation 2)
- PBK (PDZ binding kinase)
- MXI1 (MAX interactor 1, dimerization protein)
- TMA7 (translation machinery associated 7 homolog)
- CPOX (coproporphyrinogen oxidase)
- MBOAT2 (membrane bound glycerophospholipid O-acyltransferase 2)
- TM7SF3 (transmembrane 7 superfamily member 3)
- PPP1CC (protein phosphatase 1 catalytic subunit gamma)
- RSRC2 (arginine and serine rich coiled-coil 2)
- LDHD (lactate dehydrogenase D)
- HYAL3 (hyaluronidase 3)
- BCCIP (BRCA2 and CDKN1A interacting protein)
- ENC1 (ectodermal-neural cortex 1)
- NDUFS4 (NADH:ubiquinone oxidoreductase subunit S4)
- SEC23B (SEC23 homolog B, COPII component)
- CGRRF1 (cell growth regulator with ring finger domain 1)
- SIAH2 (siah E3 ubiquitin protein ligase 2)
- MRPS6 (mitochondrial ribosomal protein S6)
- GART (phosphoribosylglycinamide formyltransferase, phosphoribosylglycinamide synthetase, phosphoribosylaminoimidazole synthetase)
- EFCAB14 (EF-hand calcium binding domain 14)
- GNPTAB (N-acetylglucosamine-1-phosphate transferase subunits alpha and beta)
